Organism: Homo sapiens
Source: Enrichr library LINCS L1000 Chem Pert
Set type: genes differentially expressed after treatment with a drug or compound
Resource: https://clue.io/

Up-regulated or higher (127):
- SLC29A1 (solute carrier family 29 member 1 (Augustine blood group))
- MAIP1 (matrix AAA peptidase interacting protein 1)
- AKR1B1 (aldo-keto reductase family 1 member B)
- GYG1 (glycogenin 1)
- PSMD10 (proteasome 26S subunit, non-ATPase 10)
- ERBIN (erbb2 interacting protein)
- UBQLN2 (ubiquilin 2)
- PGGHG (protein-glucosylgalactosylhydroxylysine glucosidase)
- PLS1 (plastin 1)
- TRIM13 (tripartite motif containing 13)
- ATP11B (ATPase phospholipid transporting 11B (putative))
- RIMS2 (regulating synaptic membrane exocytosis 2)
- HSPH1 (heat shock protein family H (Hsp110) member 1)
- ADCYAP1 (adenylate cyclase activating polypeptide 1)
- HNRNPA3 (heterogeneous nuclear ribonucleoprotein A3)
- CBLL1 (Cbl proto-oncogene like 1)
- PRPF18 (pre-mRNA processing factor 18)
- IL16 (interleukin 16)
- RITA1 (RBPJ interacting and tubulin associated 1)
- BBLN (bublin coiled coil protein)
- JUN (Jun proto-oncogene, AP-1 transcription factor subunit)
- ACTL8 (actin like 8)
- MPIG6B (megakaryocyte and platelet inhibitory receptor G6b)
- AASS (aminoadipate-semialdehyde synthase)
- MNAT1 (MNAT1 component of CDK activating kinase)
- HSD17B11 (hydroxysteroid 17-beta dehydrogenase 11)
- UBE2C (ubiquitin conjugating enzyme E2 C)
- CPD (carboxypeptidase D)
- ADH5 (alcohol dehydrogenase 5 (class III), chi polypeptide)
- CRELD2 (CRELD disulfide isomerase 2)
- RHOV (ras homolog family member V)
- SMC1A (structural maintenance of chromosomes 1A)
- TLCD3A (TLC domain containing 3A)
- EP400 (E1A binding protein p400)
- GRN (granulin precursor)
- AKR1C3 (aldo-keto reductase family 1 member C3)
- ASRGL1 (asparaginase and isoaspartyl peptidase 1)
- ITGA10 (integrin subunit alpha 10)
- EDA (ectodysplasin A)
- KDM4C (lysine demethylase 4C)
- PRKCI (protein kinase C iota)
- CCDC106 (coiled-coil domain containing 106)
- RENBP (renin binding protein)
- ASMTL (acetylserotonin O-methyltransferase like)
- CTRB2 (chymotrypsinogen B2)
- CDH3 (cadherin 3)
- APC2 (APC regulator of Wnt signaling pathway 2)
- SPR (sepiapterin reductase)
- ARF6 (ARF GTPase 6)
- CFH (complement factor H)
- KCNMA1 (potassium calcium-activated channel subfamily M alpha 1)
- CLCNKB (chloride voltage-gated channel Kb)
- CDC14B (cell division cycle 14B)
- FLJ42627 (uncharacterized LOC645644)
- DHX9 (DExH-box helicase 9)
- FSCN1 (fascin actin-bundling protein 1)
- RNF34 (ring finger protein 34)
- VWA7 (von Willebrand factor A domain containing 7)
- ALG12 (ALG12 alpha-1,6-mannosyltransferase)
- HSP90B1 (heat shock protein 90 beta family member 1)
- BIRC2 (baculoviral IAP repeat containing 2)
- DNAJC6 (DnaJ heat shock protein family (Hsp40) member C6)
- SLC30A10 (solute carrier family 30 member 10)
- ITGA2B (integrin subunit alpha 2b)
- ANKRA2 (ankyrin repeat family A member 2)
- HDC (histidine decarboxylase)
- ATP6V0C (ATPase H+ transporting V0 subunit c)
- EIF3M (eukaryotic translation initiation factor 3 subunit M)
- ADRA1A (adrenoceptor alpha 1A)
- TANK (TRAF family member associated NFKB activator)
- C2CD5 (C2 calcium dependent domain containing 5)
- EIF3A (eukaryotic translation initiation factor 3 subunit A)
- CTSL (cathepsin L)
- CSF2RA (colony stimulating factor 2 receptor subunit alpha)
- KCNJ12 (potassium inwardly rectifying channel subfamily J member 12)
- NKAPD1 (NKAP domain containing 1)
- LIMCH1 (LIM and calponin homology domains 1)
- AKAP13 (A-kinase anchoring protein 13)
- CCL25 (C-C motif chemokine ligand 25)
- ZWINT (ZW10 interacting kinetochore protein)
- LUM (lumican)
- PLCE1 (phospholipase C epsilon 1)
- RNF167 (ring finger protein 167)
- SHC1 (SHC adaptor protein 1)
- AP3S2 (adaptor related protein complex 3 subunit sigma 2)
- ANP32A (acidic nuclear phosphoprotein 32 family member A)
- PTK2B (protein tyrosine kinase 2 beta)
- ADCY2 (adenylate cyclase 2)
- BTF3P11 (basic transcription factor 3 pseudogene 11)
- RFX1 (regulatory factor X1)
- ITCH (itchy E3 ubiquitin protein ligase)
- XPNPEP2 (X-prolyl aminopeptidase 2)
- ARID4A (AT-rich interaction domain 4A)
- GAPDH (glyceraldehyde-3-phosphate dehydrogenase)
- RBM15B (RNA binding motif protein 15B)
- APEH (acylaminoacyl-peptide hydrolase)
- C5 (complement C5)
- ERAL1 (Era like 12S mitochondrial rRNA chaperone 1)
- KCNA10 (potassium voltage-gated channel subfamily A member 10)
- HNF4G (hepatocyte nuclear factor 4 gamma)
- KCNA2 (potassium voltage-gated channel subfamily A member 2)
- PRY (PTPN13 like Y-linked)
- PAX4 (paired box 4)
- CCDC144A (coiled-coil domain containing 144A)
- ARHGAP12 (Rho GTPase activating protein 12)
- SSBP2 (single stranded DNA binding protein 2)
- CDK17 (cyclin dependent kinase 17)
- GRID2 (glutamate ionotropic receptor delta type subunit 2)
- CACNA1G (calcium voltage-gated channel subunit alpha1 G)
- ENPP1 (ectonucleotide pyrophosphatase/phosphodiesterase 1)
- DICER1 (dicer 1, ribonuclease III)
- INVS (inversin)
- TNK2 (tyrosine kinase non receptor 2)
- RAD50 (RAD50 double strand break repair protein)
- ACAA2 (acetyl-CoA acyltransferase 2)
- SMNDC1 (survival motor neuron domain containing 1)
- IGHM (immunoglobulin heavy constant mu)
- ABCA4 (ATP binding cassette subfamily A member 4)
- ECD (ecdysoneless cell cycle regulator)
- CEP76 (centrosomal protein 76)
- KIR3DL1 (killer cell immunoglobulin like receptor, three Ig domains and long cytoplasmic tail 1)
- HNRNPAB (heterogeneous nuclear ribonucleoprotein A/B)
- C6orf62 (chromosome 6 open reading frame 62)
- NQO2 (N-ribosyldihydronicotinamide:quinone dehydrogenase 2)
- CLDN7 (claudin 7)
- GYS1 (glycogen synthase 1)
- PTGDR (prostaglandin D2 receptor)

Down-regulated or lower (53):
ZNHIT3, DLGAP1, ATP9A, ACOX1, EPB41L1, USP22, RAB3GAP2, FAM120A, COPZ1, ZNF783, ASS1, MTCL1, LINC01565, BHMT2, ATXN2L, PTPN21, ADCY2, EID1, RXYLT1, DAXX, OTUB1, ZNHIT2, ACRV1, DNAJC9, CYP51A1,
AHCYL2, CLEC16A, CHIC2, BABAM2, TP53BP1, AOAH, AGPAT3, ZNHIT6, PYGL, CORO1A, CCNC, AGPAT4, DPY19L2P2, PHC1, ADAM17, PRAF2, HROB, FGA, NPR2, CACNA1I, ARHGEF17, GM2A, PIN1, IL1R1, RPN1,
ZNF79, GRIN1, NOLC1

Set: CPC005 HA1E 6H-bmy 45778-10.0
